Signature: INSULIN
Organism: Homo sapiens
Source: PTMsigDB
Category: sites that change under a treatment, curated by PhosphoSitePlus

Proteins with sites that go up (29):
- AKT2 (AKT serine/threonine kinase 2): S474 up; PMID 9374542, 19277985
- MAPK1 (mitogen-activated protein kinase 1): T185 up; Y187 up; PMID 16763566, 15024086, 16931794, 16582879, 16373398, 10940302 and 19 more
- PRKCZ (protein kinase C zeta): T410 up; PMID 16129678, 10075713
- EIF4EBP1 (eukaryotic translation initiation factor 4E binding protein 1): T46 up; T37 up; S65 up; T70 up; PMID 12912989, 12271141, 11799119, 10942774, 18577697, 16354680 and 2 more
- FOXO3 (forkhead box O3): T32 up; PMID 17052453, 20110348
- TSC2 (TSC complex subunit 2): S939 up; T1462 up; PMID 15342917, 16636147, 12271141
- TBC1D1 (TBC1 domain family member 1): T596 up; PMID 17995453, 23325788, 24879834
- TBC1D4 (TBC1 domain family member 4): S588 up; T642 up; S341 up; S751 up; S318 up; PMID 11994271, 12637568, 20938636, 19252894, 16880201, 17130464
- EIF4G1 (eukaryotic translation initiation factor 4 gamma 1): S1147 up; PMID 10654941, 16763566
- MTOR (mechanistic target of rapamycin kinase): S2481 up; S2448 up; PMID 19244117, 20022946, 15604215, 15625077, 15208671, 15905173 and 5 more
- FOXO1 (forkhead box O1): S256 up; T24 up; PMID 16670091, 20519497, 20357092, 27226562, 14707024
- SHC1 (SHC adaptor protein 1): Y427 up; PMID 9813159, 11884620, 9083103
- MAPK8 (mitogen-activated protein kinase 8): T183 up; Y185 up; PMID 15020250, 17242212, 18443205, 19011679, 26297582
- RICTOR (RPTOR independent companion of MTOR complex 2): T1135 up; PMID 19720745, 19935711, 20832730, 19995915
- SGK1 (serum/glucocorticoid regulated kinase 1): S422 up; PMID 11096081, 20832730
- GSK3B (glycogen synthase kinase 3 beta): S9 up; PMID 11809746, 17167773, 12871932, 15371448, 16971387, 16123357 and 9 more
- PHB1 (prohibitin 1): Y114 up
- RPTOR (regulatory associated protein of MTOR complex 1): S863 up; PMID 19346248, 19864431, 21325048
- AKT1S1 (AKT1 substrate 1): T246 up; PMID 17277771, 17130464, 17386266, 18215133, 20138985
- RPS6 (ribosomal protein S6): S235 up; S236 up; S240 up; S244 up; PMID 11513750, 15024086, 10748124, 11940578, 17360704, 12909616 and 11 more
- FOXO4 (forkhead box O4): S197 up; S262 up; PMID 11313479, 15538382, 10217147
- PDPK1 (3-phosphoinositide dependent protein kinase 1): Y373 up; Y376 up; Y9 up; PMID 11481331, 16314505
- EEF2K (eukaryotic elongation factor 2 kinase): S366 up; PMID 15024086, 25182533
- INSR (insulin receptor): S1354 up; Y1185 up; Y1189 up; Y1190 up; Y1355 up; Y1361 up; Y999 up; T1375 up; S1332 up; S1333 up; PMID 7929343, 7615833, 1645354, 11401470, 15044323, 12493740 and 11 more
- RPS6KB1 (ribosomal protein S6 kinase B1): S434 up; S447 up; T444 up; T252 up; T412 up; PMID 14993219, 15208671, 15576463, 11145615, 11513750, 11940578 and 26 more
- MAPK3 (mitogen-activated protein kinase 3): T202 up; Y204 up; PMID 16763566, 15024086, 16931794, 16582879, 16373398, 10940302 and 18 more
- ESR1 (estrogen receptor 1): S167 up; PMID 19112174, 19925796
- MAPK14 (mitogen-activated protein kinase 14): T180 up; Y182 up; PMID 16000370, 19011679, 26297582
- GSK3A (glycogen synthase kinase 3 alpha): S21 up; PMID 15371448, 15755769, 16123357, 21441927

Proteins with sites that go down (2):
- EEF2 (eukaryotic translation elongation factor 2): T57 down; PMID 15024086, 18577697
- GYS1 (glycogen synthase 1): S641 down; S645 down; PMID 17167773, 16873531, 20938636, 20153492

Proteins with sites that go both ways (2):
- IRS1 (insulin receptor substrate 1): S636 up; S639 up; Y612 up; S348 down; S616 up; Y632 up; S323 up; S1101 up; S1223 up; T495 down; PMID 15604215, 15576463, 17360977, 14769130, 16123357, 12765939 and 12 more
- NOS3 (nitric oxide synthase 3): S1177 up; T495 down; PMID 12944390, 15044323, 12791703, 17242212, 12644458, 14707024 and 1 more
